Organism: Homo sapiens
Source: Enrichr library LINCS L1000 Chem Pert
Set type: genes differentially expressed after treatment with a drug or compound
Resource: https://clue.io/

Up-regulated or higher (95):
NPHP4, ADH5, MAPKBP1, LGI1, C14orf93, GHRHR, PHKB, WIPF2, ITGA6, APOBEC3B, AGPAT5, SMNDC1, CYP1A2, GINS2, PAGR1, OR10J1, COPZ2, NFIB, AOX1, CACTIN, CCKBR, CERS4, HNF4A, DYRK2, CLSTN3,
DYNLL1, FRZB, CCDC59, DLG3, HNRNPH2, NRAS, APOOL, BTBD2, ABHD2, FN1, TBC1D1, ADRA2A, C11orf71, BTF3P11, CASQ2, SMYD3, BUB1, BCL6, NCK2, ETF1, PRCP, ITPKA, PMVK, PEX1, PIP4K2A,
EDA, BAIAP3, ACAA2, CNOT3, TRIM13, RAD50, NPBWR2, RAP1GAP, CCDC15, CYTH1, RIPOR1, APOBEC3A, RAP2A, CNOT8, INF2, ESR1, DAPK1, CEP135, GNL3L, ING1, AGO2, LINC00115, SYT11, PCM1, EI24,
LAP3, CLOCK, CCL18, ARID5B, AURKA, MAGI1, CCT8, IL16, ARFIP1, ATP2B1, ATXN10, GTF2H2B, ATP2B2, ELAVL4, GMDS, ADRA1A, EHBP1, ADCY9, DNAJA2, IFI44L

Down-regulated or lower (134):
- AAK1 (AP2 associated kinase 1)
- ABCA5 (ATP binding cassette subfamily A member 5)
- ABCA6 (ATP binding cassette subfamily A member 6)
- ABHD6 (abhydrolase domain containing 6, acylglycerol lipase)
- ACYP2 (acylphosphatase 2)
- ADAM23 (ADAM metallopeptidase domain 23)
- ADCY2 (adenylate cyclase 2)
- ADGRE3 (adhesion G protein-coupled receptor E3)
- AGPAT4 (1-acylglycerol-3-phosphate O-acyltransferase 4)
- AICDA (activation induced cytidine deaminase)
- ALDH3A2 (aldehyde dehydrogenase 3 family member A2)
- AMACR (alpha-methylacyl-CoA racemase)
- APAF1 (apoptotic peptidase activating factor 1)
- ARHGAP26 (Rho GTPase activating protein 26)
- ARHGAP35 (Rho GTPase activating protein 35)
- ARHGDIB (Rho GDP dissociation inhibitor beta)
- ARHGEF6 (Rac/Cdc42 guanine nucleotide exchange factor 6)
- ASMT (acetylserotonin O-methyltransferase)
- ATAD2 (ATPase family AAA domain containing 2)
- ATG12 (autophagy related 12)
- ATP2B3 (ATPase plasma membrane Ca2+ transporting 3)
- ATP2C1 (ATPase secretory pathway Ca2+ transporting 1)
- ATP5MJ (ATP synthase membrane subunit j)
- ATP8B4 (ATPase phospholipid transporting 8B4 (putative))
- BCLAF1 (BCL2 associated transcription factor 1)
- BHLHE40 (basic helix-loop-helix family member e40)
- BIN3 (bridging integrator 3)
- BNC2 (basonuclin zinc finger protein 2)
- CADM4 (cell adhesion molecule 4)
- CALU (calumenin)
- CARMIL1 (capping protein regulator and myosin 1 linker 1)
- CCHCR1 (coiled-coil alpha-helical rod protein 1)
- CD36 (CD36 molecule (CD36 blood group))
- CD55 (CD55 molecule (Cromer blood group))
- CD8B (CD8 subunit beta)
- CDC14B (cell division cycle 14B)
- CDKN2D (cyclin dependent kinase inhibitor 2D)
- CHD5 (chromodomain helicase DNA binding protein 5)
- CHRNA4 (cholinergic receptor nicotinic alpha 4 subunit)
- CIZ1 (CDKN1A interacting zinc finger protein 1)
- CLEC11A (C-type lectin domain containing 11A)
- CMAS (cytidine monophosphate N-acetylneuraminic acid synthetase)
- CNOT4 (CCR4-NOT transcription complex subunit 4)
- COL10A1 (collagen type X alpha 1 chain)
- COX7A2 (cytochrome c oxidase subunit 7A2)
- CPNE6 (copine 6)
- CYP3A43 (cytochrome P450 family 3 subfamily A member 43)
- DCAF8 (DDB1 and CUL4 associated factor 8)
- DCAKD (dephospho-CoA kinase domain containing)
- DCUN1D4 (defective in cullin neddylation 1 domain containing 4)
- DIMT1 (DIM1 rRNA methyltransferase and ribosome maturation factor)
- DKC1 (dyskerin pseudouridine synthase 1)
- DNAJC1 (DnaJ heat shock protein family (Hsp40) member C1)
- DNAJC12 (DnaJ heat shock protein family (Hsp40) member C12)
- DNASE1L1 (deoxyribonuclease 1 like 1)
- DNTTIP2 (deoxynucleotidyltransferase terminal interacting protein 2)
- DPYD (dihydropyrimidine dehydrogenase)
- DRAM1 (DNA damage regulated autophagy modulator 1)
- DTNA (dystrobrevin alpha)
- DTX2 (deltex E3 ubiquitin ligase 2)
- DTX3 (deltex E3 ubiquitin ligase 3)
- DYRK2 (dual specificity tyrosine phosphorylation regulated kinase 2)
- EHD3 (EH domain containing 3)
- EIF4B (eukaryotic translation initiation factor 4B)
- EN2 (engrailed homeobox 2)
- ENTPD4 (ectonucleoside triphosphate diphosphohydrolase 4)
- EPHA3 (EPH receptor A3)
- FAM149A (family with sequence similarity 149 member A)
- FDFT1 (farnesyl-diphosphate farnesyltransferase 1)
- FOLH1 (folate hydrolase 1)
- FOXC2 (forkhead box C2)
- FUBP1 (far upstream element binding protein 1)
- FZD1 (frizzled class receptor 1)
- GABRG2 (gamma-aminobutyric acid type A receptor subunit gamma2)
- GABRP (gamma-aminobutyric acid type A receptor subunit pi)
- GAPDH (glyceraldehyde-3-phosphate dehydrogenase)
- GAS2 (growth arrest specific 2)
- GFI1B (growth factor independent 1B transcriptional repressor)
- GPATCH3 (G-patch domain containing 3)
- GPR161 (G protein-coupled receptor 161)
- GPRASP3 (G protein-coupled receptor associated sorting protein family member 3)
- GRM4 (glutamate metabotropic receptor 4)
- GUF1 (GTP binding elongation factor GUF1)
- HAX1 (HCLS1 associated protein X-1)
- HBB (hemoglobin subunit beta)
- HS3ST1 (heparan sulfate-glucosamine 3-sulfotransferase 1)
- HUS1 (HUS1 checkpoint clamp component)
- IGF1R (insulin like growth factor 1 receptor)
- IGLV6-57 (immunoglobulin lambda variable 6-57)
- IL22RA1 (interleukin 22 receptor subunit alpha 1)
- INHBE (inhibin subunit beta E)
- JMJD6 (jumonji domain containing 6, arginine demethylase and lysine hydroxylase)
- KRIT1 (KRIT1 ankyrin repeat containing)
- LSM14A (LSM14A mRNA processing body assembly factor)
- LSR (lipolysis stimulated lipoprotein receptor)
- LYRM1 (LYR motif containing 1)
- NENF (neudesin neurotrophic factor)
- NOSIP (nitric oxide synthase interacting protein)
- NOX4 (NADPH oxidase 4)
- NR1H2 (nuclear receptor subfamily 1 group H member 2)
- NR3C1 (nuclear receptor subfamily 3 group C member 1)
- NRG1 (neuregulin 1)
- NVL (nuclear VCP like)
- OXCT1 (3-oxoacid CoA-transferase 1)
- OXSM (3-oxoacyl-ACP synthase, mitochondrial)
- PEA15 (proliferation and apoptosis adaptor protein 15)
- PIGB (phosphatidylinositol glycan anchor biosynthesis class B)
- POP4 (POP4 ribonuclease P/MRP subunit)
- PPID (peptidylprolyl isomerase D)
- PRLR (prolactin receptor)
- PROS1 (protein S)
- PSME2 (proteasome activator subunit 2)
- PUF60 (poly(U) binding splicing factor 60)
- PXN (paxillin)
- RABEPK (Rab9 effector protein with kelch motifs)
- RAC2 (Rac family small GTPase 2)
- RB1 (RB transcriptional corepressor 1)
- RPN1 (ribophorin I)
- SATB1 (SATB homeobox 1)
- SH3BP5 (SH3 domain binding protein 5)
- SLC25A16 (solute carrier family 25 member 16)
- SLC37A4 (solute carrier family 37 member 4)
- SND1-IT1 (SND1 intronic transcript 1)
- SNX6 (sorting nexin 6)
- ST6GALNAC2 (ST6 N-acetylgalactosaminide alpha-2,6-sialyltransferase 2)
- TAF7L (TATA-box binding protein associated factor 7 like)
- TCERG1 (transcription elongation regulator 1)
- TFAP2A (transcription factor AP-2 alpha)
- TFDP1 (transcription factor Dp-1)
- TGFB1 (transforming growth factor beta 1)
- TM2D3 (TM2 domain containing 3)
- TRAPPC6A (trafficking protein particle complex subunit 6A)
- ZC2HC1C (zinc finger C2HC-type containing 1C)
- ZNF669 (zinc finger protein 669)

Gene list: CPC001 HCC515 24H-BRD-K62310379 (fluticasone propionate)-10.0
